Organism: Homo sapiens
Source: Enrichr library LINCS L1000 Chem Pert
Set type: genes differentially expressed after treatment with a drug or compound
Resource: https://clue.io/

Up-regulated or higher (37):
- ABCC3 (ATP binding cassette subfamily C member 3)
- ADH5 (alcohol dehydrogenase 5 (class III), chi polypeptide)
- AKT1 (AKT serine/threonine kinase 1)
- APEH (acylaminoacyl-peptide hydrolase)
- APOA1 (apolipoprotein A1)
- APOE (apolipoprotein E)
- ARHGAP35 (Rho GTPase activating protein 35)
- ASAP2 (ArfGAP with SH3 domain, ankyrin repeat and PH domain 2)
- ASIC2 (acid sensing ion channel subunit 2)
- ATRX (ATRX chromatin remodeler)
- BAHD1 (bromo adjacent homology domain containing 1)
- BIRC2 (baculoviral IAP repeat containing 2)
- C11orf71 (chromosome 11 open reading frame 71)
- CCR9 (C-C motif chemokine receptor 9)
- CDKN2D (cyclin dependent kinase inhibitor 2D)
- CDV3 (CDV3 homolog)
- CLN5 (CLN5 lysosomal BMP synthase)
- CRY2 (cryptochrome circadian regulator 2)
- DBH (dopamine beta-hydroxylase)
- DHRS9 (dehydrogenase/reductase 9)
- EIF4E2 (eukaryotic translation initiation factor 4E family member 2)
- GNA11 (G protein subunit alpha 11)
- GRID2 (glutamate ionotropic receptor delta type subunit 2)
- GRN (granulin precursor)
- ISYNA1 (inositol-3-phosphate synthase 1)
- NFATC3 (nuclear factor of activated T cells 3)
- NKAPD1 (NKAP domain containing 1)
- NPR2 (natriuretic peptide receptor 2)
- NTRK2 (neurotrophic receptor tyrosine kinase 2)
- OGFRL1 (opioid growth factor receptor like 1)
- PLS1 (plastin 1)
- PPIL2 (peptidylprolyl isomerase like 2)
- RBM15B (RNA binding motif protein 15B)
- RETREG2 (reticulophagy regulator family member 2)
- REX1BD (required for excision 1-B domain containing)
- SNCA (synuclein alpha)
- UBE2C (ubiquitin conjugating enzyme E2 C)

Down-regulated or lower (29):
NR2F6, PPP6R1, CDK5RAP3, NPBWR2, GNPDA1, RB1, IL16, ADA, NR0B1, FCER2, MELK, DLX5, CROCCP3, PMP22, ITGB3, BMAL1, AHCYL2, IFNGR1, GFPT2, HSPG2, ITPK1, ST3GAL6, DPF2, EPS8, IL12A,
IDS, CYP1A2, CHRNA5, ETF1

Gene set: CPC012 PC3 6H-BRD-A51777634-10.0
